cyclizine-1731
Homo sapiens, Harmonizome dataset CMAP Signatures of Differentially Expressed Genes for Small Molecules

Set type: small molecule perturbation
Association: gene-small molecule associations by differential expression of gene following small molecule perturbation
Measurement: gene expression by microarray

Increased expression (100):
- B3GNT1
- MOB3B (MOB kinase activator 3B)
- MYL6 (myosin light chain 6)
- RWDD2A (RWD domain containing 2A)
- PIAS4 (protein inhibitor of activated STAT 4)
- MXRA8 (matrix remodeling associated 8)
- CELA3A (chymotrypsin like elastase 3A)
- PARD3 (par-3 family cell polarity regulator)
- PAX3 (paired box 3)
- GOLGA1 (golgin A1)
- OLFM1 (olfactomedin 1)
- NDRG2 (NDRG family member 2)
- BCL6 (BCL6 transcription repressor)
- AMT (aminomethyltransferase)
- ODF2 (outer dense fiber of sperm tails 2)
- LMAN1 (lectin, mannose binding 1)
- SZT2 (SZT2 subunit of KICSTOR complex)
- KIAA0894
- IFIT2 (interferon induced protein with tetratricopeptide repeats 2)
- BHLHE41 (basic helix-loop-helix family member e41)
- GP2 (glycoprotein 2)
- FASTK (Fas activated serine/threonine kinase)
- CAMSAP1 (calmodulin regulated spectrin associated protein 1)
- PLCB1 (phospholipase C beta 1)
- ZKSCAN1 (zinc finger with KRAB and SCAN domains 1)
- KATNBL1 (katanin regulatory subunit B1 like 1)
- NCDN (neurochondrin)
- GDNF (glial cell derived neurotrophic factor)
- GPR21 (G protein-coupled receptor 21)
- TRAF1 (TNF receptor associated factor 1)
- PTPRN2 (protein tyrosine phosphatase receptor type N2)
- GJB3 (gap junction protein beta 3)
- NFX1 (nuclear transcription factor, X-box binding 1)
- MGAT3 (beta-1,4-mannosyl-glycoprotein 4-beta-N-acetylglucosaminyltransferase)
- GUCA1B (guanylate cyclase activator 1B)
- KDELR3 (KDEL endoplasmic reticulum protein retention receptor 3)
- CD3D (CD3 delta subunit of T-cell receptor complex)
- DLK2 (delta like non-canonical Notch ligand 2)
- SPHK1 (sphingosine kinase 1)
- EPHB1 (EPH receptor B1)
- ERCC6L (ERCC excision repair 6 like DNA helicase)
- PCGF2 (polycomb group ring finger 2)
- FAM3A (FAM3 metabolism regulating signaling molecule A)
- NR4A1 (nuclear receptor subfamily 4 group A member 1)
- TMEM161A (transmembrane protein 161A)
- WWC1 (WW and C2 domain containing 1)
- SERPINI2 (serpin family I member 2)
- SIRT3 (sirtuin 3)
- OVGP1 (oviductal glycoprotein 1)
- PPP1R14D (protein phosphatase 1 regulatory inhibitor subunit 14D)
- NXPH3 (neurexophilin 3)
- SPOCK2 (SPARC (osteonectin), cwcv and kazal like domains proteoglycan 2)
- YWHAE (tyrosine 3-monooxygenase/tryptophan 5-monooxygenase activation protein epsilon)
- PLIN2 (perilipin 2)
- TRMT2A (tRNA methyltransferase 2A)
- CACNG4 (calcium voltage-gated channel auxiliary subunit gamma 4)
- NADK (NAD kinase)
- SARM1 (sterile alpha and TIR motif containing 1)
- ZNF280D (zinc finger protein 280D)
- CHRNA4 (cholinergic receptor nicotinic alpha 4 subunit)
- CDK16 (cyclin dependent kinase 16)
- TDRD3 (tudor domain containing 3)
- PRRG1 (proline rich and Gla domain 1)
- DPYSL3 (dihydropyrimidinase like 3)
- TNFRSF21 (TNF receptor superfamily member 21)
- SPPL2B (signal peptide peptidase like 2B)
- CALM1 (calmodulin 1)
- PRRC2B (proline rich coiled-coil 2B)
- ITGA7 (integrin subunit alpha 7)
- MAGED2 (MAGE family member D2)
- SLC9A1 (solute carrier family 9 member A1)
- MAML3 (mastermind like transcriptional coactivator 3)
- SLC6A8 (solute carrier family 6 member 8)
- CD177 (CD177 molecule)
- KLHL28 (kelch like family member 28)
- HOMER1 (homer scaffold protein 1)
- SLIT2 (slit guidance ligand 2)
- ELK1 (ETS transcription factor ELK1)
- CASP2 (caspase 2)
- SAG (S-antigen visual arrestin)
- ATXN2 (ataxin 2)
- PDCD11 (programmed cell death 11)
- AP4M1 (adaptor related protein complex 4 subunit mu 1)
- PAPSS2 (3'-phosphoadenosine 5'-phosphosulfate synthase 2)
- WDR19 (WD repeat domain 19)
- MLLT10 (MLLT10 histone lysine methyltransferase DOT1L cofactor)
- ATG10 (autophagy related 10)
- S100A14 (S100 calcium binding protein A14)
- CTSE (cathepsin E)
- HNF1A (HNF1 homeobox A)
- RBFOX2 (RNA binding fox-1 homolog 2)
- HSD17B8 (hydroxysteroid 17-beta dehydrogenase 8)
- TRPV1 (transient receptor potential cation channel subfamily V member 1)
- ALDH1L1 (aldehyde dehydrogenase 1 family member L1)
- KLHL35 (kelch like family member 35)
- WDTC1 (WD and tetratricopeptide repeats 1)
- NFYA (nuclear transcription factor Y subunit alpha)
- SCAF4 (SR-related CTD associated factor 4)
- RHOT2 (ras homolog family member T2)
- ANGEL1 (angel homolog 1)

Decreased expression (100):
YEATS4, SPON2, MPP3, TRIM26, PLA2G12A, FKTN, SELENOW, MINDY3, SKA1, NT5DC3, POGLUT1, DNAJB6, RAD54L, ANPEP, INPPL1, ACTN4, SLC39A1, ERMP1, GUSBP3, SHTN1, TOE1, FOXJ2, XYLT1, PTPN4, ELMO1,
SRBD1, NOTCH1, CHMP1A, PKMYT1, ACSL4, PAN2, SELP, DCLRE1B, RPRD2, MAGOHB, PRELID3B, CLCN6, CCNT1, ABHD3, DKK2, FAM114A2, CSRNP2, CDC73, SEMA4A, DHDDS, MPHOSPH8, PTER, NHLRC2, MRGBP, ORC1,
KIAA0753, PPM1G, DOK2, APPL1, CARM1, STAG3L1, CRY1, MFF, KIF20B, CFAP74, RSAD1, DDX56, STAG3, AP1AR, UBA5, DBF4, RAB4B, FAAP100, SUOX, PDSS2, KYAT3, DRAM1, MORC3, UBXN8, NECAB3,
URGCP, DYSF, CARD9, PIK3C2B, ACADM, LRCH3, MATK, FADS2, CER1, FAT1, MRPL28, CS, SARS2, SIRT1, DOLPP1, KIZ, FOXK2, RASSF1, DNAAF2, NUBP2, SLC25A24, SDHAF3, AP1G2, SUZ12P1, ERF
